Organism: Homo sapiens
Source: Enrichr library LINCS L1000 Chem Pert
Set type: genes differentially expressed after treatment with a drug or compound
Resource: https://clue.io/

Up-regulated or higher (51):
UCHL1, SPP1, CTSL, SCD, RPS11, MAGED1, IARS1, DKK1, CYP51A1, APOC1, G6PD, ME1, CES1, TXNRD1, KLF2, AKR1C2, C5AR1, PGC, SFTPB, S100P, IFI30, DDIT4, NQO1, TGM2, RRAGD,
TCIM, ASAH1, PRKCH, FABP4, FOSL2, RBP1, ALDOC, DHCR7, LTF, SFN, FTH1, BCAT1, SCGB1A1, GSTA4, S100A12, VAT1, AKR1C1, AKR1C3, SQSTM1, HBB, SERPINE1, HMOX1, IDI1, CCL20, ASNS,
INHBA

Down-regulated or lower (59):
- TM9SF3 (transmembrane 9 superfamily member 3)
- PID1 (phosphotyrosine interaction domain containing 1)
- PRUNE2 (prune homolog 2 with BCH domain)
- NDC80 (NDC80 kinetochore complex component)
- CD24 (CD24 molecule)
- CCN1 (cellular communication network factor 1)
- WNT5A (Wnt family member 5A)
- FGL2 (fibrinogen like 2)
- ZWINT (ZW10 interacting kinetochore protein)
- CCNA2 (cyclin A2)
- CENPU (centromere protein U)
- CAV1 (caveolin 1)
- IGFBP5 (insulin like growth factor binding protein 5)
- MYBL1 (MYB proto-oncogene like 1)
- IGFBP7 (insulin like growth factor binding protein 7)
- PTMA (prothymosin alpha)
- KIF11 (kinesin family member 11)
- TGFBI (transforming growth factor beta induced)
- ENPP2 (ectonucleotide pyrophosphatase/phosphodiesterase 2)
- TFPI2 (tissue factor pathway inhibitor 2)
- CDC42EP3 (CDC42 effector protein 3)
- STMN1 (stathmin 1)
- CXCL9 (C-X-C motif chemokine ligand 9)
- BIRC5 (baculoviral IAP repeat containing 5)
- NMU (neuromedin U)
- NRN1 (neuritin 1)
- S100A4 (S100 calcium binding protein A4)
- TOP2A (DNA topoisomerase II alpha)
- CRELD2 (CRELD disulfide isomerase 2)
- PTGER4 (prostaglandin E receptor 4)
- CXCL10 (C-X-C motif chemokine ligand 10)
- PGAM1 (phosphoglycerate mutase 1)
- SFRP1 (secreted frizzled related protein 1)
- BPTF (bromodomain PHD finger transcription factor)
- RRS1 (regulator of ribosome synthesis 1)
- MYCL (MYCL proto-oncogene, bHLH transcription factor)
- KIF20A (kinesin family member 20A)
- FGFR2 (fibroblast growth factor receptor 2)
- TPR (translocated promoter region, nuclear basket protein)
- CASP1 (caspase 1)
- TES (testin LIM domain protein)
- VCAM1 (vascular cell adhesion molecule 1)
- MCM5 (minichromosome maintenance complex component 5)
- CXCL11 (C-X-C motif chemokine ligand 11)
- CLU (clusterin)
- TOX3 (TOX high mobility group box family member 3)
- PPP1R3C (protein phosphatase 1 regulatory subunit 3C)
- IKZF1 (IKAROS family zinc finger 1)
- TRIM2 (tripartite motif containing 2)
- PRKACB (protein kinase cAMP-activated catalytic subunit beta)
- ACTG2 (actin gamma 2, smooth muscle)
- CFH (complement factor H)
- TMEM158 (transmembrane protein 158)
- CD200 (CD200 molecule)
- PLXNB2 (plexin B2)
- HLA-DQB1 (major histocompatibility complex, class II, DQ beta 1)
- GBP1 (guanylate binding protein 1)
- RAI14 (retinoic acid induced 14)
- NCAPG2 (non-SMC condensin II complex subunit G2)

Gene set: LJP009 HEPG2 24H-AZD7762-10
